BRD-K15592317_CP466722_SKBR3_24_h_3.33_um
Homo sapiens, Harmonizome dataset LINCS L1000 CMAP Signatures of Differentially Expressed Genes for Small Molecules

Set type: small molecule perturbation
Association: gene-small molecule associations by differential expression of gene following small molecule perturbation
Measurement: gene expression by L1000 assay

Increased expression (42):
OAS2, HOXA5, HOPX, IFITM1, EXPH5, TNNT1, SKAP2, UGDH, MX1, FABP4, AGR2, SRPX, S100P, ANXA6, SPARC, MAST2, DPT, TRIM22, PHGDH, PLAGL1, PSAT1, HERC6, SLC7A11, DDX17, LGALS1,
DDIT4, ASNS, ACSL1, TIMM22, APOD, SLC38A1, SEMA6A, ISG15, GPM6B, RCN1, 1060P11.3, NUPR1, IFI6, GOLM1, IFI44L, FGFR1, WASHC4

Decreased expression (42):
- CP (ceruloplasmin)
- SERPINA1 (serpin family A member 1)
- KLK10 (kallikrein related peptidase 10)
- RIPK4 (receptor interacting serine/threonine kinase 4)
- SHTN1 (shootin 1)
- EBP (EBP cholestenol delta-isomerase)
- C3 (complement C3)
- PSD3 (pleckstrin and Sec7 domain containing 3)
- PTGS2 (prostaglandin-endoperoxide synthase 2)
- IGL (immunoglobulin lambda locus)
- IGLL3P (immunoglobulin lambda like polypeptide 3, pseudogene)
- CES1 (carboxylesterase 1)
- HSD17B6 (hydroxysteroid 17-beta dehydrogenase 6)
- CXCL8 (C-X-C motif chemokine ligand 8)
- MCOLN1 (mucolipin TRP cation channel 1)
- H1-2 (H1.2 linker histone, cluster member)
- MAGEA3 (MAGE family member A3)
- CXADR (CXADR cell adhesion molecule)
- APOC1 (apolipoprotein C1)
- FOXG1 (forkhead box G1)
- CEACAM6 (CEA cell adhesion molecule 6)
- HSPA4 (heat shock protein family A (Hsp70) member 4)
- TFRC (transferrin receptor)
- TM4SF1 (transmembrane 4 L six family member 1)
- MAGEA6 (MAGE family member A6)
- CPB1 (carboxypeptidase B1)
- ID2 (inhibitor of DNA binding 2)
- DHRS3 (dehydrogenase/reductase 3)
- KRT13 (keratin 13)
- AKAP12 (A-kinase anchoring protein 12)
- NT5E (5'-nucleotidase ecto)
- TMEM158 (transmembrane protein 158)
- JADE2 (jade family PHD finger 2)
- APOA2 (apolipoprotein A2)
- TSPAN8 (tetraspanin 8)
- CEACAM5 (CEA cell adhesion molecule 5)
- IGFBP2 (insulin like growth factor binding protein 2)
- CD58 (CD58 molecule)
- CLU (clusterin)
- SERPINA5 (serpin family A member 5)
- MAGEA12 (MAGE family member A12)
- AHSG (alpha 2-HS glycoprotein)
